# VEGF

Organism: Mus musculus
Source: PROGENy, top 500 responsive genes
Method: consensus signature learned from many pathway perturbation experiments; genes are ordered by significance

Genes that rise when the pathway is active (259):
- Tmcc3: weight 7.27
- Cdc37l1: weight 3.30
- Ccm2 (cerebral cavernous malformation 2): weight 4.27
- Crym: weight 3.46
- P2ry14: weight 2.83
- Cd93: weight 3.08
- Rgl1: weight 9.31
- Senp5 (SUMO/sentrin specific peptidase 5): weight 1.87
- Nkd2: weight 3.90
- Bcar3 (breast cancer anti-estrogen resistance 3): weight 5.83
- Lmo2: weight 3.65
- Plaa: weight 2.30
- Dgke: weight 1.55
- Alkbh1: weight 1.76
- Sap30bp: weight 1.75
- Nptx1: weight 2.38
- Il21r: weight 2.54
- Aste1: weight 2.65
- Gpr68 (G protein-coupled receptor 68): weight 2.16
- Baalc (brain and acute leukemia, cytoplasmic): weight 2.14
- Mfsd8: weight 3.21
- Samsn1: weight 3.28
- Ca13: weight 11.48
- Ncbp3: weight 2.96
- Mad2l1bp (MAD2L1 binding protein): weight 2.06
- Lpcat1: weight 4.39
- Lcn10: weight 1.48
- Kifbp: weight 3.34
- Ppp2cb: weight 1.55
- Lins1: weight 2.00
- Sfmbt1: weight 1.72
- Msantd2: weight 2.73
- Cysltr1: weight 2.35
- Traf3: weight 2.78
- Ermn: weight 2.85
- Srfbp1 (serum response factor binding protein 1): weight 4.10
- Irx1: weight 2.32
- Acp5: weight 3.96
- : weight 1.69
- E2f6: weight 3.07
- Dok5: weight 2.21
- Ppp1r16b (protein phosphatase 1, regulatory subunit 16B): weight 1.66
- Tmem121b: weight 1.94
- Itpripl2: weight 2.97
- Ncf4: weight 1.81
- Inpp5a: weight 3.13
- St8sia5: weight 1.49
- Cadps: weight 1.48
- Tnfsf11: weight 2.33
- Acsl4: weight 2.95
- Pdcd10: weight 2.07
- Gna12: weight 2.30
- Zswim3: weight 2.57
- Clec5a: weight 2.69
- Cdk12: weight 1.27
- Parvb: weight 1.78
- Zfp786: weight 2.92
- Ren1: weight 2.89
- Gosr2: weight 1.17
- Zfp322a (zinc finger protein 322A): weight 2.51
- Gm525: weight 2.22
- Gpat3: weight 8.76
- Ndufa12: weight 3.06
- Il18rap: weight 1.74
- Rgmb (repulsive guidance molecule family member B): weight 3.14
- Ago2 (argonaute RISC catalytic subunit 2): weight 4.30
- Dnajc24: weight 1.60
- Med18: weight 1.99
- Zfp526: weight 1.80
- Zfp830: weight 1.72
- Kpna1: weight 1.76
- Gzmb: weight 3.78
- Cttnbp2nl: weight 3.34
- Bcdin3d: weight 3.38
- Thbd: weight 4.71
- Ccr6: weight 1.63
- Zfp661: weight 2.16
- Rab14 (RAB14, member RAS oncogene family): weight 1.51
- Has2: weight 4.30
- Mfhas1 (malignant fibrous histiocytoma amplified sequence 1): weight 3.03
- Tars1: weight 2.52
- Vgf: weight 2.95
- Card10: weight 1.52
- Crygs: weight 2.04
- Slc22a4: weight 3.24
- Rala: weight 2.85
- Wdr89: weight 2.38
- Rybp: weight 2.72
- Mfap1a: weight 1.98
- Lrrc8c: weight 2.69
- Tnfrsf11a: weight 2.81
- Asb1: weight 1.37
- Cish: weight 2.79
- Blzf1: weight 1.90
- Cgrrf1: weight 1.80
- Tmem39a: weight 1.56
- Socs2: weight 2.95
- Entpd1 (ectonucleoside triphosphate diphosphohydrolase 1): weight 1.74
- Foxf1: weight 2.10
- Lrrc8b (leucine rich repeat containing 8 family, member B): weight 1.74
- Tbp: weight 1.81
- Il4ra: weight 3.67
- Anapc10: weight 1.89
- Pabir1: weight 1.83
- Fgf5: weight 2.72
- Casp3 (caspase 3): weight 2.50
- Sec62: weight 2.11
- Zbtb9: weight 2.45
- Lysmd3: weight 4.08
- Capn2: weight 2.14
- Ccdc93: weight 1.63
- Tfip11: weight 1.12
- Pitpna: weight 1.68
- Chd7: weight 1.53
- Ttc9c: weight 2.14
- Foxl1: weight 1.35
- Dock4: weight 2.80
- Zfp82: weight 2.00
- Pelo: weight 1.16
- Tnfrsf18: weight 3.03
- Acvr2a: weight 2.59
- Arsg: weight 4.22
- Lcmt2: weight 1.38
- Actbl2: weight 10.85
- Alox5ap: weight 3.24
- Ric8a: weight 5.17
- Gtf2e1: weight 2.29
- Fadd: weight 2.72
- Ptrh2: weight 2.41
- Rnf25: weight 1.65
- Tgds: weight 2.10
- Afg2b: weight 1.46
- Kin: weight 1.26
- Pde9a: weight 1.52
- Tpbg: weight 3.33
- Hccs: weight 2.15
- Zfp516: weight 2.69
- Zfp513: weight 2.01
- Mterf3: weight 2.66
- Itgal: weight 1.72
- Pus3: weight 1.82
- Itprid2: weight 2.33
- Gprin3 (GPRIN family member 3): weight 2.60
- Tbc1d23: weight 2.76
- Ube2q1: weight 1.46
- Plod3: weight 1.71
- Il1r1: weight 2.48
- Zc3hc1: weight 1.84
- Gpr82 (G protein-coupled receptor 82): weight 2.94
- Fbxo30: weight 2.82
- Rnft1: weight 2.16
- Bet1: weight 2.31
- Gpn2: weight 1.24
- Nhlrc2: weight 1.42
- Nabp1: weight 3.27
- Arcn1: weight 1.63
- Mctp2: weight 1.82
- Slc16a6: weight 4.49
- Gspt2: weight 2.07
- Yes1: weight 1.21
- Pdxp (pyridoxal (pyridoxine, vitamin B6) phosphatase): weight 4.77
- Fam199x: weight 1.33
- Ankrd40: weight 0.92
- Bdp1: weight 1.63
- Med28: weight 1.14
- Cdk17: weight 2.47
- Arl11 (ADP-ribosylation factor-like 11): weight 1.40
- Trmt13: weight 2.29
- Banp: weight 1.71
- Med17: weight 1.49
- Dock10: weight 2.18
- Uck2: weight 17.27
- Ccdc127: weight 1.89
- Txndc9: weight 1.86
- Jaml: weight 3.45
- Esf1: weight 2.55
- Phax: weight 1.88
- Kbtbd8: weight 3.54
- Nkiras1: weight 2.42
- Cd109 (CD109 antigen): weight 3.17
- Zfp583: weight 1.19
- Man2a1: weight 2.38
- Herc4: weight 1.21
- Rnf145: weight 2.09
- Palb2: weight 2.59
- Wdr73: weight 1.81
- Pura: weight 1.07
- Gpatch2l (G patch domain containing 2 like): weight 1.33
- Il1rl2: weight 0.97
- Mthfd2: weight 5.38
- Slc7a5: weight 5.08
- Ficd: weight 1.63
- Chmp7: weight 1.13
- Olah: weight 1.19
- Galnt6: weight 2.16
- Pex12: weight 1.82
- Prdm4: weight 1.45
- Slc35g2: weight 1.75
- Rundc1: weight 1.85
- Elof1: weight 1.92
- Foxk2: weight 1.01
- Ipcef1: weight 1.38
- Spred1: weight 4.64
- Homer1: weight 3.40
- Rars1: weight 1.49
- Smg8: weight 1.87
- Ccdc142: weight 1.85
- Fam98a: weight 2.13
- Pars2: weight 2.12
- Sugt1: weight 1.44
- Agfg1: weight 1.42
- Gpr180: weight 2.36
- Pitpnb: weight 2.25
- Zup1: weight 1.99
- Trpc5: weight 0.72
- Dnaja2: weight 1.37
- Nomo1: weight 1.72
- Zdhhc5: weight 1.80
- Shq1: weight 2.31
- Pnma1: weight 2.08
- Pygo1: weight 0.87
- Pcdh12: weight 0.83
- Col23a1: weight 1.82
- Chst11: weight 2.78
- Stam2: weight 1.34
- Arhgap22: weight 1.38
- Pou4f1: weight 1.12
- Rab21: weight 1.27
- Hycc1: weight 2.22
- Rdh10: weight 3.33
- Cebpb: weight 4.17
- Yipf6: weight 1.20
- Gosr1: weight 1.33
- Rer1 (retention in endoplasmic reticulum sorting receptor 1): weight 0.97
- Nars1: weight 2.27
- Mrpl50: weight 2.11
- Mcts1: weight 1.04
- Gorab: weight 2.65
- Pik3cg: weight 1.15
- Ptpn9 (protein tyrosine phosphatase, non-receptor type 9): weight 1.05
- Med7: weight 1.14
- Nt5c: weight 1.47
- Mafg: weight 1.61
- Ankrd46: weight 2.47
- Stc1: weight 6.31
- Klhl42: weight 2.24
- Arpp19: weight 1.54
- Klhl2: weight 2.49
- Smad5: weight 1.72
- Cdc73: weight 1.54
- Gpr171: weight 2.14
- Rdx: weight 1.81
- Stk10: weight 1.94
- Ggcx: weight 1.11
- Gskip: weight 2.87
- Ap3m2: weight 1.63
- Ppp2r3c: weight 1.22
- Gm614: weight 1.32
- Nkrf: weight 1.48

Genes that fall when the pathway is active (241):
- Cracd: weight -4.87
- Vwa8: weight -3.61
- Nlgn1: weight -5.62
- Nrg3: weight -5.82
- Htr1f (5-hydroxytryptamine (serotonin) receptor 1F): weight -2.24
- Jchain (immunoglobulin joining chain): weight -3.35
- Phactr3: weight -9.25
- Hacd4 (3-hydroxyacyl-CoA dehydratase 4): weight -3.76
- Nid2: weight -4.92
- Scml4: weight -1.88
- Xkr4: weight -3.63
- Cpa6: weight -2.56
- Pkhd1l1: weight -2.11
- Art4: weight -2.06
- Vash2: weight -3.04
- Vpreb1b: weight -3.18
- Vpreb1a: weight -3.18
- Igll1: weight -3.38
- Smad1: weight -3.80
- Rorb: weight -2.77
- Ccdc81: weight -2.30
- Cd72 (CD72 antigen): weight -2.72
- Srgap2: weight -4.34
- Bend4: weight -2.47
- Aldh1a1: weight -6.40
- Spag6: weight -1.57
- Nudt19: weight -9.11
- Immp2l: weight -2.01
- C1qtnf4: weight -1.86
- Ptch1: weight -2.78
- Ikzf3: weight -1.61
- Mzb1: weight -1.70
- Cnr1: weight -1.46
- Xk: weight -4.12
- Wnt16 (WNT family member 16): weight -2.04
- Smco3: weight -2.10
- Cpvl: weight -4.04
- Lipc: weight -2.31
- Hoxd10: weight -1.83
- Ccdc141: weight -1.59
- Kif26a: weight -2.11
- Anxa5: weight -5.27
- Trpc6: weight -2.13
- Slc38a4 (solute carrier family 38, member 4): weight -2.23
- Slfn9 (schlafen 9): weight -3.53
- Slfn8: weight -3.53
- Grip1: weight -1.62
- Sst: weight -1.22
- Capsl: weight -2.50
- Slc25a43 (solute carrier family 25, member 43): weight -4.36
- Hecw1 (HECT, C2 and WW domain containing E3 ubiquitin protein ligase 1): weight -1.35
- Eid3: weight -4.18
- Stk33: weight -1.67
- Apba1: weight -1.43
- Scai: weight -2.28
- Crispld1: weight -6.04
- Pla2g1b: weight -1.19
- Aass: weight -2.77
- Tmem150c: weight -3.38
- Dpy19l2: weight -2.03
- Mlip: weight -3.57
- Ldlrap1: weight -2.57
- Zfp112: weight -3.28
- Fgf9: weight -2.29
- Fhod3: weight -3.36
- Apbb3 (amyloid beta precursor protein binding family B member 3): weight -10.32
- Fbxo25: weight -3.43
- Pgm5: weight -1.27
- Zap70 (zeta-chain (TCR) associated protein kinase): weight -1.11
- Bche: weight -3.25
- Snx10: weight -4.04
- Add2: weight -1.20
- Tril: weight -1.74
- Ppp1r14a: weight -2.79
- Runx1t1: weight -1.27
- Prss12: weight -2.96
- Fbn2: weight -2.68
- Kif26b: weight -1.25
- Ccbe1: weight -2.58
- Tafa5: weight -2.34
- Clec11a: weight -2.19
- Snx29 (sorting nexin 29): weight -1.89
- Ppm1e: weight -1.79
- Rps27l (ribosomal protein S27-like): weight -2.01
- Rps27: weight -2.01
- Arhgap28: weight -2.05
- Fam117b (family with sequence similarity 117, member B): weight -2.94
- Pdxdc1: weight -1.09
- Acy3: weight -1.20
- Ica1l: weight -1.21
- Plxna4: weight -1.21
- Odad2: weight -0.88
- Pcnx2: weight -1.20
- Chst5: weight -3.40
- Babam2: weight -1.85
- Crip1: weight -2.90
- Adamts18: weight -1.11
- Retn: weight -1.21
- Fam162b: weight -1.25
- Kalrn: weight -0.70
- Sit1: weight -1.40
- Slc25a27: weight -1.80
- Rasgef1b: weight -4.16
- Ulk2: weight -1.92
- Ankdd1b: weight -4.10
- Wasf1: weight -2.23
- Armh4: weight -1.56
- Ar: weight -1.45
- Rsph4a: weight -1.33
- Ak5: weight -2.64
- Svep1: weight -1.03
- Rgs2: weight -7.80
- Tmem9: weight -2.23
- Itga8: weight -1.29
- Pde1a: weight -1.29
- Gpr63: weight -1.50
- Efhc2 (EF-hand domain (C-terminal) containing 2): weight -1.16
- Itga1: weight -2.06
- Rassf10: weight -2.89
- Col8a2: weight -1.63
- Prkcz: weight -2.99
- Dpt: weight -0.99
- Nppc: weight -1.31
- Ttbk2: weight -1.48
- Epb41l5: weight -1.42
- Tcf12: weight -1.39
- Adrb1: weight -1.45
- Cdkn1c: weight -2.81
- Rnf103: weight -2.02
- Pdcd4: weight -3.22
- Maf: weight -2.62
- Mreg: weight -2.98
- Pcca: weight -1.06
- Zkscan14: weight -1.81
- Arhgef18: weight -2.22
- Tbc1d5: weight -1.83
- Trim72: weight -1.23
- Fam24a: weight -2.34
- Tbx5: weight -0.69
- Asxl1: weight -1.31
- Nell2: weight -1.84
- Adam33: weight -0.97
- Poll: weight -1.30
- Strbp: weight -1.91
- Gucy1a1: weight -1.80
- Gsc: weight -1.36
- Rbfox2 (RNA binding protein, fox-1 homolog (C. elegans) 2): weight -1.10
- Zfp280d: weight -8.12
- Gprasp3: weight -1.67
- Nrxn2: weight -1.01
- Tpk1: weight -1.83
- Sema3g: weight -2.17
- Mtx2: weight -1.78
- Tcl1: weight -1.00
- Nme5: weight -1.98
- Fam110c: weight -4.87
- Tspan2: weight -2.68
- Itga9: weight -1.52
- Fgf13: weight -2.81
- Klhl1: weight -0.94
- Cbx4: weight -2.38
- Ell3: weight -1.74
- Impg1: weight -0.75
- Ildr2 (immunoglobulin-like domain containing receptor 2): weight -1.45
- Serhl: weight -0.96
- Blk: weight -0.77
- Tspan32: weight -1.11
- Rcan3: weight -1.71
- Xcl1: weight -1.08
- Septin1 (septin 1): weight -1.45
- Blnk: weight -3.18
- Insr: weight -1.51
- Dtx4: weight -2.75
- Rhobtb1: weight -3.56
- Tspoap1: weight -1.13
- Hoxa6: weight -1.08
- Pgap4: weight -1.48
- Ttpa: weight -1.11
- Sh3bp4: weight -1.96
- Zcrb1 (zinc finger CCHC-type and RNA binding motif 1): weight -1.78
- Spef2: weight -0.87
- Zbtb24 (zinc finger and BTB domain containing 24): weight -2.67
- Slc25a31: weight -0.81
- Nudt7: weight -1.50
- Mvb12b: weight -0.88
- Epb41: weight -1.24
- Clybl: weight -1.29
- Ppil6: weight -0.90
- Prdx2: weight -1.01
- Fos: weight -8.06
- Ccdc167 (coiled-coil domain containing 167): weight -2.10
- Gja4: weight -0.99
- Filip1: weight -1.01
- Ston2: weight -1.78
- C1qtnf7: weight -0.78
- Tmem121: weight -1.04
- Fap: weight -2.13
- Gal3st3: weight -0.69
- Scn11a: weight -0.65
- Cox6a1: weight -1.21
- Sh3d19: weight -2.12
- Phf7: weight -0.91
- Lrrc28: weight -0.97
- Cuta: weight -2.10
- Rab9b: weight -1.66
- Pdgfrb: weight -1.73
- Gnaz (guanine nucleotide binding protein, alpha z subunit): weight -1.52
- Hif3a: weight -0.63
- Sdr42e1: weight -1.02
- Gfra1: weight -1.68
- Apcdd1: weight -2.87
- Cep70: weight -1.70
- Fzd3: weight -1.98
- Spa17: weight -1.97
- Etfb: weight -1.49
- B3galt2: weight -2.00
- Masp1: weight -0.72
- Alkal2: weight -2.02
- Skap1: weight -1.14
- Omd: weight -1.34
- Numa1 (nuclear mitotic apparatus protein 1): weight -1.25
- Il12rb2: weight -2.42
- Ccdc148: weight -1.12
- Chst12: weight -2.14
- Exoc4: weight -1.42
- Parp16: weight -1.58
- Rnpep: weight -1.71
- Tmem8b: weight -1.03
- Peli1 (pellino 1): weight -3.27
- Ifi205 (interferon activated gene 205): weight -1.42
- Mndal: weight -1.42
- Ifi204: weight -1.42
- Cachd1: weight -1.73
- F10: weight -0.92
- Tmem254: weight -1.42
- Naaladl1: weight -0.75
- Spib: weight -0.87
- Kcnv1: weight -0.68
- Capn13: weight -0.93
- Ebf1: weight -2.44
- Adarb1 (adenosine deaminase, RNA-specific, B1): weight -0.96
